# CPC019 A375 6H-BRD-K31706415-10.0

Organism: Homo sapiens
Source: Enrichr library LINCS L1000 Chem Pert
Set type: genes differentially expressed after treatment with a drug or compound
Resource: https://clue.io/

Up-regulated or higher (103):
- C5 (complement C5)
- JUN (Jun proto-oncogene, AP-1 transcription factor subunit)
- RPA2 (replication protein A2)
- CSHL1 (chorionic somatomammotropin hormone like 1)
- FBXO9 (F-box protein 9)
- CDHR1 (cadherin related family member 1)
- ARHGAP28 (Rho GTPase activating protein 28)
- MAIP1 (matrix AAA peptidase interacting protein 1)
- PAX4 (paired box 4)
- DYNC2LI1 (dynein cytoplasmic 2 light intermediate chain 1)
- NABP1 (nucleic acid binding protein 1)
- CNTN1 (contactin 1)
- DYRK1B (dual specificity tyrosine phosphorylation regulated kinase 1B)
- DOCK9 (dedicator of cytokinesis 9)
- EZH1 (enhancer of zeste 1 polycomb repressive complex 2 subunit)
- JPT2 (Jupiter microtubule associated homolog 2)
- PPP1R14B (protein phosphatase 1 regulatory inhibitor subunit 14B)
- CA14 (carbonic anhydrase 14)
- CTF1 (cardiotrophin 1)
- SNCA (synuclein alpha)
- MMP1 (matrix metallopeptidase 1)
- SLC22A1 (solute carrier family 22 member 1)
- GLP2R (glucagon like peptide 2 receptor)
- DMP1 (dentin matrix acidic phosphoprotein 1)
- ITGA4 (integrin subunit alpha 4)
- GYS1 (glycogen synthase 1)
- CPA4 (carboxypeptidase A4)
- HLF (HLF transcription factor, PAR bZIP family member)
- HSD17B11 (hydroxysteroid 17-beta dehydrogenase 11)
- OR2B2 (olfactory receptor family 2 subfamily B member 2)
- GABBR2 (gamma-aminobutyric acid type B receptor subunit 2)
- GDI2 (GDP dissociation inhibitor 2)
- KIF5C (kinesin family member 5C)
- UTP14A (UTP14A small subunit processome component)
- TCERG1 (transcription elongation regulator 1)
- GREM2 (gremlin 2, DAN family BMP antagonist)
- IGFBP1 (insulin like growth factor binding protein 1)
- C11ORF48
- GPD2 (glycerol-3-phosphate dehydrogenase 2)
- CYP2W1 (cytochrome P450 family 2 subfamily W member 1)
- FRS3 (fibroblast growth factor receptor substrate 3)
- ASRGL1 (asparaginase and isoaspartyl peptidase 1)
- PTK2B (protein tyrosine kinase 2 beta)
- MVB12B (multivesicular body subunit 12B)
- GGCX (gamma-glutamyl carboxylase)
- PLS1 (plastin 1)
- TCF3 (transcription factor 3)
- SHB (SH2 domain containing adaptor protein B)
- PLXDC1 (plexin domain containing 1)
- FERRY3 (FERRY endosomal RAB5 effector complex subunit 3)
- SIKE1 (suppressor of IKBKE 1)
- FBXL12 (F-box and leucine rich repeat protein 12)
- ISG20 (interferon stimulated exonuclease gene 20)
- ARID5A (AT-rich interaction domain 5A)
- RRAGA (Ras related GTP binding A)
- EPOR (erythropoietin receptor)
- UNC93B1 (unc-93B1 regulator of TLR signaling)
- CCL25 (C-C motif chemokine ligand 25)
- APEH (acylaminoacyl-peptide hydrolase)
- AP2S1 (adaptor related protein complex 2 subunit sigma 1)
- MNAT1 (MNAT1 component of CDK activating kinase)
- BCL2L14 (BCL2 like 14)
- OGFRL1 (opioid growth factor receptor like 1)
- ASS1 (argininosuccinate synthase 1)
- PLXNA1 (plexin A1)
- CPED1 (cadherin like and PC-esterase domain containing 1)
- HLA-C (major histocompatibility complex, class I, C)
- TACC2 (transforming acidic coiled-coil containing protein 2)
- ARHGEF3 (Rho guanine nucleotide exchange factor 3)
- KIAA0485
- SLC29A1 (solute carrier family 29 member 1 (Augustine blood group))
- DBH (dopamine beta-hydroxylase)
- NCKAP1 (NCK associated protein 1)
- DCAF10 (DDB1 and CUL4 associated factor 10)
- SYT11 (synaptotagmin 11)
- ADCY2 (adenylate cyclase 2)
- LOXL3 (lysyl oxidase like 3)
- DRD2 (dopamine receptor D2)
- DAPK1 (death associated protein kinase 1)
- HNF4G (hepatocyte nuclear factor 4 gamma)
- C2CD5 (C2 calcium dependent domain containing 5)
- PLSCR2 (phospholipid scramblase 2)
- GABRA3 (gamma-aminobutyric acid type A receptor subunit alpha3)
- RNASEH2A (ribonuclease H2 subunit A)
- P4HB (prolyl 4-hydroxylase subunit beta)
- SLC30A10 (solute carrier family 30 member 10)
- ANP32A (acidic nuclear phosphoprotein 32 family member A)
- COL8A2 (collagen type VIII alpha 2 chain)
- GRID2 (glutamate ionotropic receptor delta type subunit 2)
- ATP11A (ATPase phospholipid transporting 11A)
- VWA7 (von Willebrand factor A domain containing 7)
- ERLIN1 (ER lipid raft associated 1)
- CPD (carboxypeptidase D)
- ATP6V0E1 (ATPase H+ transporting V0 subunit e1)
- DNAH9 (dynein axonemal heavy chain 9)
- SLC27A3 (solute carrier family 27 member 3)
- ADH5 (alcohol dehydrogenase 5 (class III), chi polypeptide)
- CEP76 (centrosomal protein 76)
- UBQLN2 (ubiquilin 2)
- NOP14-AS1 (NOP14 antisense RNA 1)
- PCDH7 (protocadherin 7)
- CBLL1 (Cbl proto-oncogene like 1)
- DR1 (down-regulator of transcription 1)

Down-regulated or lower (51):
AADAC, ABCC6, ACO2, ADA, AFM, AHCYL2, AHNAK, AKTIP, ALB, ASXL2, ATF5, BIN3, CCDC198, CCHCR1, CD1E, CD24, CLDN11, COL14A1, COL2A1, COLGALT2, COMT, CSH1, CYB5R2, DNAI2, DNASE1L1,
DTNA, DUSP4, DUSP7, EMC8, ESR1, FASTKD5, FN1, GART, GNAS, GOLGA1, IMPG1, INVS, IQGAP1, ITGA2, ITGB5, ITPKC, KAZALD1, KDM4C, LOC100170939, METTL4, NALF2, NOC2L, PPID, PTK2, RNF34,
RPAP1
